# CPC006 T3M10 6H-curcumin-48.0

Organism: Homo sapiens
Source: Enrichr library LINCS L1000 Chem Pert
Set type: genes differentially expressed after treatment with a drug or compound
Resource: https://clue.io/

Up-regulated or higher (52):
- NREP (neuronal regeneration related protein)
- KYAT3 (kynurenine aminotransferase 3)
- HSP90B1 (heat shock protein 90 beta family member 1)
- HSPH1 (heat shock protein family H (Hsp110) member 1)
- CHMP1B (charged multivesicular body protein 1B)
- MELK (maternal embryonic leucine zipper kinase)
- BCL10 (BCL10 immune signaling adaptor)
- AAGAB (alpha and gamma adaptin binding protein)
- CLDN7 (claudin 7)
- AP2S1 (adaptor related protein complex 2 subunit sigma 1)
- ACYP2 (acylphosphatase 2)
- PTK2B (protein tyrosine kinase 2 beta)
- ADSS2 (adenylosuccinate synthase 2)
- ADRB1 (adrenoceptor beta 1)
- CBLB (Cbl proto-oncogene B)
- AP1M2 (adaptor related protein complex 1 subunit mu 2)
- HLTF (helicase like transcription factor)
- EIF5A (eukaryotic translation initiation factor 5A)
- CDC40 (cell division cycle 40)
- TFDP1 (transcription factor Dp-1)
- ZNF79 (zinc finger protein 79)
- CPSF7 (cleavage and polyadenylation specific factor 7)
- CYLD (CYLD lysine 63 deubiquitinase)
- DNPH1 (2'-deoxynucleoside 5'-phosphate N-hydrolase 1)
- ARHGAP35 (Rho GTPase activating protein 35)
- DICER1 (dicer 1, ribonuclease III)
- NPRL3 (NPR3 like, GATOR1 complex subunit)
- ACOX1 (acyl-CoA oxidase 1)
- CYP2E1 (cytochrome P450 family 2 subfamily E member 1)
- CD44 (CD44 molecule (IN blood group))
- CLN8 (CLN8 transmembrane ER and ERGIC protein)
- TOX4 (TOX high mobility group box family member 4)
- HIC2 (HIC ZBTB transcriptional repressor 2)
- IKBKB (inhibitor of nuclear factor kappa B kinase subunit beta)
- ZNF586 (zinc finger protein 586)
- PKLR (pyruvate kinase L/R)
- DPT (dermatopontin)
- GATA3 (GATA binding protein 3)
- H3C11 (H3 clustered histone 11)
- DYRK1B (dual specificity tyrosine phosphorylation regulated kinase 1B)
- ZMIZ1 (zinc finger MIZ-type containing 1)
- ITPK1 (inositol-tetrakisphosphate 1-kinase)
- CNPY2 (canopy FGF signaling regulator 2)
- UBE2C (ubiquitin conjugating enzyme E2 C)
- C5 (complement C5)
- HNF4G (hepatocyte nuclear factor 4 gamma)
- LAP3 (leucine aminopeptidase 3)
- TIPARP (TCDD inducible poly(ADP-ribose) polymerase)
- ASAH1 (N-acylsphingosine amidohydrolase 1)
- CD244 (CD244 molecule)
- BBX (BBX high mobility group box domain containing)
- IGHM (immunoglobulin heavy constant mu)

Down-regulated or lower (105):
- PPP2R5B (protein phosphatase 2 regulatory subunit B'beta)
- PSMA7 (proteasome 20S subunit alpha 7)
- DCAF11 (DDB1 and CUL4 associated factor 11)
- APOBEC3A (apolipoprotein B mRNA editing enzyme catalytic subunit 3A)
- KCNS3 (potassium voltage-gated channel modifier subfamily S member 3)
- TGFB1 (transforming growth factor beta 1)
- SFI1 (SFI1 centrin binding protein)
- STK17A (serine/threonine kinase 17a)
- FRZB (frizzled related protein)
- DTX2 (deltex E3 ubiquitin ligase 2)
- ZNHIT6 (zinc finger HIT-type containing 6)
- CYLD (CYLD lysine 63 deubiquitinase)
- ZNF148 (zinc finger protein 148)
- NPRL3 (NPR3 like, GATOR1 complex subunit)
- EGFR (epidermal growth factor receptor)
- AGRN (agrin)
- ZNHIT2 (zinc finger HIT-type containing 2)
- DDR2 (discoidin domain receptor tyrosine kinase 2)
- TES (testin LIM domain protein)
- IFNA2 (interferon alpha 2)
- HBS1L (HBS1 like translational GTPase)
- MARS1 (methionyl-tRNA synthetase 1)
- ULK2 (unc-51 like autophagy activating kinase 2)
- NRIP1 (nuclear receptor interacting protein 1)
- ANO10 (anoctamin 10)
- GFPT1 (glutamine--fructose-6-phosphate transaminase 1)
- TALDO1 (transaldolase 1)
- NOSIP (nitric oxide synthase interacting protein)
- ZNF407 (zinc finger protein 407)
- ANAPC5 (anaphase promoting complex subunit 5)
- ARTN (artemin)
- ADAMTS8 (ADAM metallopeptidase with thrombospondin type 1 motif 8)
- ZNF783 (zinc finger protein 783)
- KBTBD2 (kelch repeat and BTB domain containing 2)
- NUS1P3 (NUS1 pseudogene 3)
- AKR1A1 (aldo-keto reductase family 1 member A1)
- APOBEC3G (apolipoprotein B mRNA editing enzyme catalytic subunit 3G)
- AKAP13 (A-kinase anchoring protein 13)
- SERPINA6 (serpin family A member 6)
- ACAA2 (acetyl-CoA acyltransferase 2)
- GGA2 (golgi associated, gamma adaptin ear containing, ARF binding protein 2)
- FAM182B (family with sequence similarity 182 member B)
- KLHL26 (kelch like family member 26)
- AICDA (activation induced cytidine deaminase)
- GRM5 (glutamate metabotropic receptor 5)
- APBA1 (amyloid beta precursor protein binding family A member 1)
- WASHC5 (WASH complex subunit 5)
- ATP5F1D (ATP synthase F1 subunit delta)
- TANC2 (tetratricopeptide repeat, ankyrin repeat and coiled-coil containing 2)
- PPP1R17 (protein phosphatase 1 regulatory subunit 17)
- AMDHD2 (amidohydrolase domain containing 2)
- PRKAR1A (protein kinase cAMP-dependent type I regulatory subunit alpha)
- HTR3A (5-hydroxytryptamine receptor 3A)
- GHRHR (growth hormone releasing hormone receptor)
- AKIRIN2-AS1
- BPIFA1 (BPI fold containing family A member 1)
- RAD9A (RAD9 checkpoint clamp component A)
- PLEKHH3 (pleckstrin homology, MyTH4 and FERM domain containing H3)
- ZSCAN9 (zinc finger and SCAN domain containing 9)
- MTERF3 (mitochondrial transcription termination factor 3)
- FOXG1 (forkhead box G1)
- BMP7 (bone morphogenetic protein 7)
- ARL2BP (ARF like GTPase 2 binding protein)
- PDPK1 (3-phosphoinositide dependent protein kinase 1)
- LSM14A (LSM14A mRNA processing body assembly factor)
- ACAA1 (acetyl-CoA acyltransferase 1)
- C11orf71 (chromosome 11 open reading frame 71)
- CDC14B (cell division cycle 14B)
- RECK (reversion inducing cysteine rich protein with kazal motifs)
- ZNF79 (zinc finger protein 79)
- AUP1 (AUP1 lipid droplet regulating VLDL assembly factor)
- DPYSL4 (dihydropyrimidinase like 4)
- IDH3A (isocitrate dehydrogenase (NAD(+)) 3 catalytic subunit alpha)
- CEP164 (centrosomal protein 164)
- ZNF232 (zinc finger protein 232)
- ALDH7A1 (aldehyde dehydrogenase 7 family member A1)
- ADRB3 (adrenoceptor beta 3)
- PRCP (prolylcarboxypeptidase)
- TMEM230 (transmembrane protein 230)
- CHRNG (cholinergic receptor nicotinic gamma subunit)
- NPAS2 (neuronal PAS domain protein 2)
- BHLHE40 (basic helix-loop-helix family member e40)
- ALOX5AP (arachidonate 5-lipoxygenase activating protein)
- DRAM1 (DNA damage regulated autophagy modulator 1)
- IDH1 (isocitrate dehydrogenase (NADP(+)) 1)
- NRSN2 (neurensin 2)
- ZNHIT3 (zinc finger HIT-type containing 3)
- BCAT2 (branched chain amino acid transaminase 2)
- ARPC2 (actin related protein 2/3 complex subunit 2)
- KIF17 (kinesin family member 17)
- RASGRF1 (Ras protein specific guanine nucleotide releasing factor 1)
- CCHCR1 (coiled-coil alpha-helical rod protein 1)
- PTPRF (protein tyrosine phosphatase receptor type F)
- KAZN (kazrin, periplakin interacting protein)
- APOBEC3B (apolipoprotein B mRNA editing enzyme catalytic subunit 3B)
- DCUN1D4 (defective in cullin neddylation 1 domain containing 4)
- SMNDC1 (survival motor neuron domain containing 1)
- DUSP14 (dual specificity phosphatase 14)
- CD4 (CD4 molecule)
- ASMT (acetylserotonin O-methyltransferase)
- RUVBL1 (RuvB like AAA ATPase 1)
- ASGR2 (asialoglycoprotein receptor 2)
- P2RY2 (purinergic receptor P2Y2)
- ITFG2 (integrin alpha FG-GAP repeat containing 2)
- DUSP1 (dual specificity phosphatase 1)
